Gene list: BRD-K75136523
Species: Homo sapiens
Database: Harmonizome dataset LINCS L1000 CMAP Chemical Perturbation Consensus Signatures
Set type: small molecule perturbation
Association: gene-small molecule associations by differential expression of gene following small molecule perturbation
Measurement: gene expression by L1000 assay

Increased expression (252):
MRPL12, DNAJB2, PLOD3, PLA2G4C, NME1, SERPINA3, HADHB, TBC1D29P, NFE2L1, HNRNPL, IFITM3, GRPR, ARF1, FAR2, SNRPF, CDKN1A, NOCT, S100A7, UBE2D3, ATF6B, MAGED2, EFNA2, IL6ST, CNGB3, ARL8B,
NEU1, KRT75, CCL27, CD5L, COX6A1, SERINC1, RBMS3, THRAP3, ATP6AP1, PPP3R1, ULBP1, FGF22, DNAJC1, GDAP1, TUBB2A, HIVEP3, DDX39A, SLC45A2, UBE2NL, APAF1, DCHS1, CMA1, PPM1G, RBMXL2, CHMP2A,
KLF15, TBCB, VAMP3, VDAC2, AMELY, PCYT2, FAM163A, MYOC, LAPTM4A, CAPNS1, HSPB1, OSBPL1A, KRTAP4-7, RAC3, EIF4A3, PSMD8, UBE2S, WDR45B, CSRP2, HSD17B3, NUDT3, PRMT1, EMILIN2, PRDM8, TBX10,
CTNNA3, ZFP36, UTP20, ATP1A1, COPG1, PCDH12, ST3GAL4, HDAC5, SRPX, PACC1, SPARCL1, MAPKAPK2, ATP6V0C, CDC42, FBXW10B, PEG10, CHGA, CD72, SLC39A14, IKZF5, OR3A2, FHL1, SEC61A1, ARPC4, GPR18,
MILR1, CCT5, PRDX1, TMEM147, TAF7L, SAE1, ISCU, CCDC68, TIMP3, HNRNPC, MARCKSL1, SCAMP3, NOL3, RAB5C, HNRNPK, DNASE1L3, ITPR2, ARMCX1, PREX2, SYNM, SH3BGRL3, MICA, CACNA2D1, ZFPL1, ADH1C,
SOX10, PAGE1, BMPR1B, IMPA1, KRT12, ELOVL4, WDR1, ERN1, CNPY3, CDK6, HAND1, SQSTM1, P4HB, CD164, TUBA1A, HNRNPAB, TUBA4A, FABP5, HSPA9, GH1, CST6, LINC00588, CTSL, EZR, KCNG1,
MTUS2, RAP1GDS1, TFAP2B, L1CAM, U2AF2, UQCRC1, CNGA3, GLB1L, PIGA, CNBP, GAL, YBX1, UBA2, DDX1, GSR, CROCCP3, SPHK1, WNT16, HTR5A, LAMC3, SIRT7, RAPGEF4, TOMM20, H3-3B, ST7L,
OLFML2A, HOXA4, ANKHD1, DBH, PLA2G15, PPP1CA, ANXA2, GSTA3, MCAM, LILRA4, ATP6V0A4, THBD, TRIM3, CCNK, EIF4H, SPRY4, SYP, TMC7, CCL21, DAD1, CDKAL1, GLRA1, STAC, ARHGDIA, TUBB3,
SELE, ANGPT2, GTF2A1, SNRNP40, CNN3, PJA1, ATF3, ARPC1B, PTMA, CCDC28A, SLC29A3, IFITM2, DNAJB1, PRPF6, A2M, POU1F1, MAP2K3, FERMT2, KCNK7, FAM76A, NPPA, DAP, PPP2CB, ABLIM3, COLGALT1,
VIM, GADD45A, CORO1B, ANXA6, PCDHGA1, PRSS12, CAMTA1, CHPT1, KLHL1, LASP1, ACSL3, RAP1GAP2, NGFR, GLB1, LOC202181, RBM39, HES2, NEFM, HLA-B, SF3B1, SNRPN, CFAP20, PSCA, MGP, FZD9,
EIF2B1, UGCG

Decreased expression (283):
RPL23A, IFT74, RPL41, RPL21, ELK4, RPS23, JAK2, FSCN1, RPS18, LBR, RNF111, CDK13, SKI, EIF4ENIF1, STX17, ZSWIM1, NLRP1, GALT, R3HDM2, VPS54, MON2, ZNF133, HERC2, PHKB, PMS1,
PDX1, RPS15A, RPL37A, FASTK, NLRX1, SLC66A3, YIF1B, DNAJC16, SNTB2, GPR161, MPHOSPH8, XPA, SIK2, RPL32, REV1, AUTS2, SPAG16, STRA6, CCS, RPL30, ULK2, MPI, MICAL2, RNF170, STK25,
CUTC, MAN2A2, SNAPC5, NOTCH2NLA, ZNF200, RPL27, MTMR1, KATNBL1, RAB22A, CAPN10, HOXA11, RPLP1, SMARCC2, ERCC3, MEAK7, ABCC10, ACTR8, IFT38, PDS5B, DGLUCY, IGF2BP3, GPR171, ZNF839, STX16, GPSM2,
FAM149B1, ZNF767P, DDX42, USP25, SLC35E2B, FGFBP1, THOC5, FPR2, ZNF74, LDAH, SOS1, COL5A2, TRIM66, RTF1, ZC3H4, RPL7A, TRAM2, RLN2, INTS14, ZBED1, ANO3, PAXIP1, RDH5, CEP290, MCTP2,
STEAP1, WDR59, TEX30, NDE1, RBMX2, PDE10A, ZNF609, MRTFB, CRYZL1, CASP6, ATXN8OS, RAD52, OGFOD2, PIGL, PLEKHG3, FOXJ2, TTC17, THG1L, NFRKB, TIAM2, RPL31, NSMAF, WDR73, TAF4, IRF2,
TMEM94, MORC2, PCID2, AGO4, ZNF770, PLCB2, ISLR, TUBGCP3, POGLUT2, UPF3B, PALB2, KLHL20, UEVLD, NEMF, ANKRD26, MYO19, ETFA, PIGZ, XYLT2, EPN2, VPS33B, CLBA1, MTNAP1, CEP170B, TBL1X,
ZNF7, KAT6B, AVEN, FERRY3, VCAN, RGS20, WNT2, ZNF500, CDK8, FANCI, AKAP10, NOTCH2, SLC35E3, NFE2, HGFAC, PCCA, EGLN1, RPL39, MRPL46, CEP350, LGSN, KIR2DL4, NSUN5P1, TCTN1, HOXA10,
SETD6, LARS2, HGSNAT, SMAD6, KRCC1, ZBTB3, RHBDF1, UTP14A, ZNF562, DLGAP1, RPAP1, CCDC51, RABGGTA, LYRM9, RNF185, HOXD11, IL13RA1, FNBP4, PRDM10, PHF20L1, TRIM32, MGRN1, HDAC3, LPGAT1, C10orf95,
DTWD1, ZC3H14, RAB11FIP2, MN1, INVS, TRIM68, SNX27, CREBBP, MAPK14, LPIN2, SQOR, SLC35G2, MAP6D1, UPF3A, IRS1, HOXD9, PHF20, NCOA6, ARID3A, TFDP1, CSTF1, LARGE1, ZSCAN32, NKAPD1, BMAL2,
LONP2, STK38L, TNPO2, NSUN3, SEMA4C, CCT6B, ROM1, TRANK1, ZNF75D, TMEM62, BMPR1A, NUDT2, PPP2R2D, ST7, CDC42BPB, COA1, CRTC1, ZC3H13, ASXL2, AP3S2, AOPEP, HMBS, TLE2, CPOX, KCNAB1,
LRPAP1, C1orf174, ZCCHC24, RPS27, NDUFB2-AS1, MR1, LAMA3, ZBTB25, HS2ST1, RAB23, LRP8, NCAPD3, CBFA2T2, GATA1, UBA7, FBXL18, NDST2, CTDP1, LRRC47, B4GALNT1, MTHFSD, RPS13, GALNT11, SLC5A2, DAPP1,
LDHB, RFX3, ZNF318, IL9R, SCARA3, ACAD8, TMPRSS6, ITGBL1
